Gene list: CPC006 HCC515 24H-as605240-10.0
Species: Homo sapiens
Database: Enrichr library LINCS L1000 Chem Pert
Set type: genes differentially expressed after treatment with a drug or compound
Resource: https://clue.io/

Up-regulated or higher (72):
- ABHD2 (abhydrolase domain containing 2, acylglycerol lipase)
- ACOX1 (acyl-CoA oxidase 1)
- ADCY9 (adenylate cyclase 9)
- ADRA1A (adrenoceptor alpha 1A)
- AKR7A2 (aldo-keto reductase family 7 member A2)
- AMOT (angiomotin)
- ANKRD12 (ankyrin repeat domain 12)
- ARHGAP28 (Rho GTPase activating protein 28)
- ASCL1 (achaete-scute family bHLH transcription factor 1)
- ATG9A (autophagy related 9A)
- AVEN (apoptosis and caspase activation inhibitor)
- B3GNT3 (UDP-GlcNAc:betaGal beta-1,3-N-acetylglucosaminyltransferase 3)
- BEX4 (brain expressed X-linked 4)
- BMAL1 (basic helix-loop-helix ARNT like 1)
- CA12 (carbonic anhydrase 12)
- CALCRL (calcitonin receptor like receptor)
- CBLL1 (Cbl proto-oncogene like 1)
- CCDC25 (coiled-coil domain containing 25)
- CCHCR1 (coiled-coil alpha-helical rod protein 1)
- CGA (glycoprotein hormones, alpha polypeptide)
- CLSTN3 (calsyntenin 3)
- COL4A3 (collagen type IV alpha 3 chain)
- CREB3L1 (cAMP responsive element binding protein 3 like 1)
- CRKL (CRK like proto-oncogene, adaptor protein)
- CTRB2 (chymotrypsinogen B2)
- CUL5 (cullin 5)
- CYTH1 (cytohesin 1)
- DIAPH1 (diaphanous related formin 1)
- DKFZP547G183
- DNAJA2 (DnaJ heat shock protein family (Hsp40) member A2)
- DST (dystonin)
- DUSP22 (dual specificity phosphatase 22)
- DYNLL1 (dynein light chain LC8-type 1)
- EDA (ectodysplasin A)
- EDEM3 (ER degradation enhancing alpha-mannosidase like protein 3)
- EI24 (EI24 autophagy associated transmembrane protein)
- EIF3A (eukaryotic translation initiation factor 3 subunit A)
- EMX1 (empty spiracles homeobox 1)
- EP300 (EP300 lysine acetyltransferase)
- ETF1 (eukaryotic translation termination factor 1)
- ETV2 (ETS variant transcription factor 2)
- FBXO24 (F-box protein 24)
- FRS2 (fibroblast growth factor receptor substrate 2)
- GLO1 (glyoxalase I)
- GNAT1 (G protein subunit alpha transducin 1)
- GNG5 (G protein subunit gamma 5)
- GTSE1 (G2 and S-phase expressed 1)
- IDH2 (isocitrate dehydrogenase (NADP(+)) 2)
- IFT74 (intraflagellar transport 74)
- KRT19P2 (keratin 19 pseudogene 2)
- MNAT1 (MNAT1 component of CDK activating kinase)
- MPC2 (mitochondrial pyruvate carrier 2)
- NFATC4 (nuclear factor of activated T cells 4)
- NFIB (nuclear factor I B)
- NOL3 (nucleolar protein 3)
- P2RY2 (purinergic receptor P2Y2)
- PAF1 (PAF1 component of Paf1/RNA polymerase II complex)
- PCLAF (PCNA clamp associated factor)
- PKP3 (plakophilin 3)
- POLD4 (DNA polymerase delta 4, accessory subunit)
- POLG2 (DNA polymerase gamma 2, accessory subunit)
- POP4 (POP4 ribonuclease P/MRP subunit)
- PPP1R14D (protein phosphatase 1 regulatory inhibitor subunit 14D)
- PTK2B (protein tyrosine kinase 2 beta)
- RASA1 (RAS p21 protein activator 1)
- RASGRF1 (Ras protein specific guanine nucleotide releasing factor 1)
- SHTN1 (shootin 1)
- SPACA9 (sperm acrosome associated 9)
- TIPARP (TCDD inducible poly(ADP-ribose) polymerase)
- TM4SF1 (transmembrane 4 L six family member 1)
- UGDH (UDP-glucose 6-dehydrogenase)
- WIPF2 (WAS/WASL interacting protein family member 2)

Down-regulated or lower (133):
- IKBKE (inhibitor of nuclear factor kappa B kinase subunit epsilon)
- EED (embryonic ectoderm development)
- ZNF783 (zinc finger protein 783)
- DAXX (death domain associated protein)
- HDAC6 (histone deacetylase 6)
- ANKLE2 (ankyrin repeat and LEM domain containing 2)
- ASTN1 (astrotactin 1)
- H2AC6 (H2A clustered histone 6)
- DDX18 (DEAD-box helicase 18)
- IARS2 (isoleucyl-tRNA synthetase 2, mitochondrial)
- ARHGAP19 (Rho GTPase activating protein 19)
- ANKRD36BP2 (ankyrin repeat domain 36B pseudogene 2)
- IKBKB (inhibitor of nuclear factor kappa B kinase subunit beta)
- ARMC8 (armadillo repeat containing 8)
- LPGAT1 (lysophosphatidylglycerol acyltransferase 1)
- GUCA2B (guanylate cyclase activator 2B)
- EPO (erythropoietin)
- CHAT (choline O-acetyltransferase)
- BICD2 (BICD cargo adaptor 2)
- ALX3 (ALX homeobox 3)
- HROB (homologous recombination factor with OB-fold)
- AKT1 (AKT serine/threonine kinase 1)
- SACK1E (scaffolding CK1 anchoring protein E)
- GPATCH1 (G-patch domain containing 1)
- SMNDC1 (survival motor neuron domain containing 1)
- GK (glycerol kinase)
- AMBRA1 (autophagy and beclin 1 regulator 1)
- GABRG2 (gamma-aminobutyric acid type A receptor subunit gamma2)
- LSR (lipolysis stimulated lipoprotein receptor)
- RAB31 (RAB31, member RAS oncogene family)
- NALF1 (NALCN channel auxiliary factor 1)
- DUSP3 (dual specificity phosphatase 3)
- BCAR3 (BCAR3 adaptor protein, NSP family member)
- EGFR (epidermal growth factor receptor)
- AMACR (alpha-methylacyl-CoA racemase)
- CTRL (chymotrypsin like)
- CES3 (carboxylesterase 3)
- EPS8L2 (EPS8 signaling adaptor L2)
- PLEKHH3 (pleckstrin homology, MyTH4 and FERM domain containing H3)
- AMD1 (adenosylmethionine decarboxylase 1)
- CDC40 (cell division cycle 40)
- ABHD2 (abhydrolase domain containing 2, acylglycerol lipase)
- CARMIL1 (capping protein regulator and myosin 1 linker 1)
- APAF1 (apoptotic peptidase activating factor 1)
- FAM149B1 (family with sequence similarity 149 member B1)
- ANKHD1 (ankyrin repeat and KH domain containing 1)
- ALG12 (ALG12 alpha-1,6-mannosyltransferase)
- HLA-DMA (major histocompatibility complex, class II, DM alpha)
- KYAT3 (kynurenine aminotransferase 3)
- HLA-DRA (major histocompatibility complex, class II, DR alpha)
- NENF (neudesin neurotrophic factor)
- PSMG1 (proteasome assembly chaperone 1)
- CDH18 (cadherin 18)
- TRAM2 (translocation associated membrane protein 2)
- COL5A1 (collagen type V alpha 1 chain)
- UTP25 (UTP25 small subunit processome component)
- H2BC5 (H2B clustered histone 5)
- CIAO3 (cytosolic iron-sulfur assembly component 3)
- APPBP2 (amyloid beta precursor protein binding protein 2)
- FRAT2 (FRAT regulator of Wnt signaling pathway 2)
- C7 (complement C7)
- PTPN21 (protein tyrosine phosphatase non-receptor type 21)
- GPX7 (glutathione peroxidase 7)
- CDC16 (cell division cycle 16)
- ITFG2 (integrin alpha FG-GAP repeat containing 2)
- ARL1 (ARF like GTPase 1)
- BCLAF1 (BCL2 associated transcription factor 1)
- GABRR2 (gamma-aminobutyric acid type A receptor subunit rho2)
- DOC2B (double C2 domain beta)
- H2AC8 (H2A clustered histone 8)
- KCNJ12 (potassium inwardly rectifying channel subfamily J member 12)
- PEX11A (peroxisomal biogenesis factor 11 alpha)
- GYS1 (glycogen synthase 1)
- TFAP2A (transcription factor AP-2 alpha)
- CHD8 (chromodomain helicase DNA binding protein 8)
- BHLHE40 (basic helix-loop-helix family member e40)
- ATP6V1D (ATPase H+ transporting V1 subunit D)
- CA4 (carbonic anhydrase 4)
- ANKRD27 (ankyrin repeat domain 27)
- KIF14 (kinesin family member 14)
- HNRNPC (heterogeneous nuclear ribonucleoprotein C)
- CLDN9 (claudin 9)
- GRIA3 (glutamate ionotropic receptor AMPA type subunit 3)
- APRT (adenine phosphoribosyltransferase)
- FAM153A (family with sequence similarity 153 member A)
- CHRNA4 (cholinergic receptor nicotinic alpha 4 subunit)
- EIF4EBP1 (eukaryotic translation initiation factor 4E binding protein 1)
- TIMM17B (translocase of inner mitochondrial membrane 17B)
- LINC01565 (long independently transcribed non-coding RNA 1565)
- FUBP1 (far upstream element binding protein 1)
- KAZALD1 (Kazal type serine peptidase inhibitor domain 1)
- C2CD2 (C2 calcium dependent domain containing 2)
- TPD52L2 (TPD52 like 2)
- JPT2 (Jupiter microtubule associated homolog 2)
- SH3BP5 (SH3 domain binding protein 5)
- ANK2 (ankyrin 2)
- JMJD6 (jumonji domain containing 6, arginine demethylase and lysine hydroxylase)
- ARHGEF40 (Rho guanine nucleotide exchange factor 40)
- CDKL5 (cyclin dependent kinase like 5)
- CDC6 (cell division cycle 6)
- GUCY1A2 (guanylate cyclase 1 soluble subunit alpha 2)
- AMH (anti-Mullerian hormone)
- ARSB (arylsulfatase B)
- ACTB (actin beta)
- ADAM5 (ADAM metallopeptidase domain 5 (pseudogene))
- GNB3 (G protein subunit beta 3)
- BDH2 (3-hydroxybutyrate dehydrogenase 2)
- STAT5B (signal transducer and activator of transcription 5B)
- CDV3 (CDV3 homolog)
- PRPF18 (pre-mRNA processing factor 18)
- FOLH1 (folate hydrolase 1)
- ADGRE3 (adhesion G protein-coupled receptor E3)
- EFHC1 (EF-hand domain containing 1)
- ARHGAP26 (Rho GTPase activating protein 26)
- CD47 (CD47 molecule)
- CCR9 (C-C motif chemokine receptor 9)
- ATP8B4 (ATPase phospholipid transporting 8B4 (putative))
- ALOX12 (arachidonate 12-lipoxygenase, 12S type)
- DOK4 (docking protein 4)
- ENOPH1 (enolase-phosphatase 1)
- ATP2C1 (ATPase secretory pathway Ca2+ transporting 1)
- ELMO1 (engulfment and cell motility 1)
- DEGS1 (delta 4-desaturase, sphingolipid 1)
- ALOX12B (arachidonate 12-lipoxygenase, 12R type)
- ANKRD2 (ankyrin repeat domain 2)
- ASB1 (ankyrin repeat and SOCS box containing 1)
- GFI1B (growth factor independent 1B transcriptional repressor)
- PRKACA (protein kinase cAMP-activated catalytic subunit alpha)
- BCL6 (BCL6 transcription repressor)
- COA1 (cytochrome c oxidase assembly factor 1)
- ADAM23 (ADAM metallopeptidase domain 23)
- H2AC4 (H2A clustered histone 4)
- FGF18 (fibroblast growth factor 18)
